Organism: Homo sapiens
Source: Harmonizome dataset Tahoe Therapeutics Tahoe 100M Perturbation Atlas
Set type: drug perturbation
Association: gene-drug perturbation associations by differential expression of gene following drug perturbation
Measurement: gene expression by RNA-seq

Increased expression (100):
PLEC, FLNB, ERRFI1, BAIAP2L1, AKAP12, ITGA6, PSD3, AHNAK, BZW1, EFNA5, LOC112694756, SMAD3, SPTBN1, GRB10, HSP90AB1, EGFR, MBOAT2, NDRG1, HSPA5, FGD6, MPRIP, KDM3A, HNRNPU, ESYT2, SLMAP,
FAM107B, ARL6IP1, XPO1, OSBPL3, AHNAK2, HPCAL1, YWHAZ, ERO1A, ANLN, OGA, ARRDC3, FAM13A, STK39, ARPC1A, TRIO, DSPP, ASAP2, MYH9, EZR, HNRNPH1, STAG2, ZMYM2, FGD4, HNRNPA2B1, TRA2A,
CCNY, NCOR2, ITGA2, MED13L, RAD21, TSC22D2, SERPINE2, PPARG, CHST11, PCSK5, HYCC2, CDC42BPB, CTBP2, HSPD1, MYOF, ITPRID2, TNFRSF21, SMG1, ASAP1, SUN1, PTPRJ, AFDN, EEF1A1, COL17A1, TOP1,
LHFPL2, ANXA2, UBE2I, PICALM, CAPRIN2, BIRC6, EMP1, USP3, KCMF1, NEK7, KIRREL1, APBB2, NAP1L1, SLTM, NOS1AP, MARCKS, SLK, CDH17, PALM2AKAP2, KANSL1, PLEKHA1, HMGB2, HP1BP3, FOXO3, EEF2

Decreased expression (100):
TMSB10, RABGEF1, ARPC1B, FTH1, SMURF1, TPT1, KLK10, FTL, EGR1, B2M, TXNIP, HMGA1, RAB7A, SACK1A, AKAP9, GAPDH, FBXO11, POTEF, CCNL1, RPS21, PARD3, ZSWIM6, DHRS9, RPL37A, LAMC2,
S100A11, PABPC1, PDXDC1, SMC3, F3, PDLIM5, ZFP36L1, RPL31, MXD1, APLP2, RPLP2, TMBIM1, RPS13, HDAC9, LY6E, RTN4, TJP1, MT2A, VMP1, BLZF1, SNX9, KCNK1, TAX1BP1, RPS3, LAMA4,
AK1, RPS23, CALM2, FOSL1, COG5, ARF4, MYL6, RBM25, MIDN, IFI6, RPL23, RPL35A, HERC4, GOLGB1, EXT1, CEACAM5, UBE2H, DDX60L, ATP2B1, RPL8, FBXW7, SH3BGRL3, SDC4, DENND2C, VEGFA,
CALM1, PFN1, NUDT4, DIAPH1, PDE4D, SAMD4A, SP100, RAPH1, PLAUR, ASH1L, UBE2B, AKAP13, UBE2D3, RPL28, OSMR, PPDPF, GULP1, RPL36, RPS27A, MRPS6, HSP90AA1, YWHAB, GCC2, SEM1, RPL9

Gene set: Berbamine (dihydrochloride)_AsPC-1
Berbamine (dihydrochloride) perturbation in AsPC-1 cell line (Tahoe Therapeutics)
